Gene set: LJP006 HT29 24H-dasatinib-0.37
Species: Homo sapiens
Database: Enrichr library LINCS L1000 Chem Pert
Set type: genes differentially expressed after treatment with a drug or compound
Resource: https://clue.io/

Up-regulated or higher (89):
DDX3Y, PSMB8, RPS4Y1, PRSS8, RNASE4, ATRX, ARHGAP32, CADM1, MVP, SAT1, TUBA1A, CD4, PROS1, TGM2, IARS2, DDIT4, CLMN, EPCAM, TNFSF13, MTUS1, SLC67A1, SELENBP1, ERBB2, QPRT, CA12,
CTSH, FOXO4, BDH2, FYB1, ALDH1A1, ATP9A, CYP2B7P, MTSS1, ATP5MC2, MX2, TRPM4, CFB, C1QA, P4HA2, SLC4A4, TSPAN1, PSAP, CTSB, SQOR, CES1, HOXC6, ELF3, SESN1, RARRES1, ERBB3,
POR, SOX4, NUPR1, PINK1, SUCLG2, AKAP13, UCP2, WFDC2, C3, RETREG1, DARS1, PDCD4, SLPI, CP, PDZK1IP1, RFX5, SORBS3, PLCB4, HIGD2A, KRT7, BECN1, RBPMS, DEFB1, EFNA1, DAPK1,
SPINK1, GABRP, ANPEP, SLC3A1, SLC6A14, PBLD, GNAS, TNFSF10, PROM1, ANXA4, TMC5, ANK3, PHYH, TRIM2

Down-regulated or lower (60):
ABHD5, ACP3, BTG3, CCNE2, CDC25A, CDC42EP3, CDC45, CDC6, CDC7, CENPN, CENPU, CHI3L1, CLU, COL1A1, COL1A2, COL5A2, CPE, CTNNAL1, CXCL8, DST, DUSP5, EGFR, EGR3, ESR1, FOSL1,
FST, GINS2, GJA1, HOPX, HPRT1, HSPB8, ISOC1, KCTD5, KLK11, LEF1, MEF2C, MMP9, ODC1, PAK1IP1, PARP2, PBK, PEA15, PHLDA1, PLP2, POLE2, PRIM1, PRKAR2B, RAD51AP1, RANBP1, RRM2,
SCGB1D2, SCGB2A2, SNRNP25, STK17A, SUB1, THY1, TIPIN, TMEM158, TMPO, UPP1
